LJP005 MDAMB231 3H-torin-2-10
Homo sapiens, Enrichr library LINCS L1000 Chem Pert

Set type: genes differentially expressed after treatment with a drug or compound
Resource: https://clue.io/

Up-regulated or higher (69):
- ABCG1 (ATP binding cassette subfamily G member 1)
- AKR1B1 (aldo-keto reductase family 1 member B)
- APOE (apolipoprotein E)
- ATF4 (activating transcription factor 4)
- BHLHE40 (basic helix-loop-helix family member e40)
- BHLHE41 (basic helix-loop-helix family member e41)
- BRD2 (bromodomain containing 2)
- C5AR1 (complement C5a receptor 1)
- CBLB (Cbl proto-oncogene B)
- CD55 (CD55 molecule (Cromer blood group))
- CDC25B (cell division cycle 25B)
- CDKN1A (cyclin dependent kinase inhibitor 1A)
- CDKN1C (cyclin dependent kinase inhibitor 1C)
- CLC (Charcot-Leyden crystal galectin)
- CLK4 (CDC like kinase 4)
- CROCCP2 (CROCC pseudogene 2)
- CTH (cystathionine gamma-lyase)
- CXCL5 (C-X-C motif chemokine ligand 5)
- CXCL8 (C-X-C motif chemokine ligand 8)
- DDIT4 (DNA damage inducible transcript 4)
- DUSP1 (dual specificity phosphatase 1)
- DUSP4 (dual specificity phosphatase 4)
- FGFR4 (fibroblast growth factor receptor 4)
- GAS1 (growth arrest specific 1)
- GDF15 (growth differentiation factor 15)
- GOLGA8A (golgin A8 family member A)
- GOLGA8B (golgin A8 family member B)
- GPATCH8 (G-patch domain containing 8)
- GRB10 (growth factor receptor bound protein 10)
- HBP1 (HMG-box transcription factor 1)
- HLA-DQA1 (major histocompatibility complex, class II, DQ alpha 1)
- HNRNPDL (heterogeneous nuclear ribonucleoprotein D like)
- IFI30 (IFI30 lysosomal thiol reductase)
- IFRD1 (interferon related developmental regulator 1)
- ITPR3 (inositol 1,4,5-trisphosphate receptor type 3)
- KDM3A (lysine demethylase 3A)
- KHDC4 (KH domain containing 4, pre-mRNA splicing factor)
- KLHL21 (kelch like family member 21)
- KRT81 (keratin 81)
- LOC100272216
- LPL (lipoprotein lipase)
- MAF (MAF bZIP transcription factor)
- N4BP2L1 (NEDD4 binding protein 2 like 1)
- N4BP2L2 (NEDD4 binding protein 2 like 2)
- NAMPT (nicotinamide phosphoribosyltransferase)
- NFIB (nuclear factor I B)
- NPC1 (NPC intracellular cholesterol transporter 1)
- NR3C1 (nuclear receptor subfamily 3 group C member 1)
- P4HTM (prolyl 4-hydroxylase, transmembrane)
- PDE1A (phosphodiesterase 1A)
- PHYH (phytanoyl-CoA 2-hydroxylase)
- PMP22 (peripheral myelin protein 22)
- PRKCQ (protein kinase C theta)
- PTGES (prostaglandin E synthase)
- RASGRP1 (RAS guanyl releasing protein 1)
- RGS1 (regulator of G protein signaling 1)
- RRAGD (Ras related GTP binding D)
- RSRP1 (arginine and serine rich protein 1)
- SIK1 (salt inducible kinase 1)
- SRSF7 (serine and arginine rich splicing factor 7)
- STX1A (syntaxin 1A)
- TMEM100 (transmembrane protein 100)
- TRA2A (transformer 2 alpha homolog)
- TSC22D3 (TSC22 domain family member 3)
- TXNL4B (thioredoxin like 4B)
- UFM1 (ubiquitin fold modifier 1)
- VEGFA (vascular endothelial growth factor A)
- ZNF331 (zinc finger protein 331)
- ZNF451 (zinc finger protein 451)

Down-regulated or lower (66):
PEG10 CCNE2 AOC1 LTF SNAP25 OLFM4 BMP4 PLA2G2A SORBS2 CA2 NR2F2 TMT1A DUSP6 AREG FEZ1 SYT1 MMP7 DKK1 MYBL1 PHACTR2 TMEM176B LMO2 RGS5 PTHLH ALDH5A1
RRS1 SPARC RTN1 L1CAM CPE DHRS2 CDC42EP3 DKK3 HNRNPA0 TPD52L1 PHLDA1 SOBP CAMK2N1 TLR3 CCND1 CCN2 FOXC1 PDHX SLC6A8 FGFBP1 VSNL1 ID1 FOSL1 HBD ADIRF
TMEM158 STMN2 RCAN1 CLCA4 GLIPR1 AMIGO2 KRT13 TRIM14 NTRK2 CADM1 CRYBG1 CA1 MEIS2 CDK5R1 SORL1 ITGB6
